# Phenotyping Diverse Syngeneic Immunologically GSE151414 4

Organism: Mus musculus
Source: Enrichr library RNAseq Automatic GEO Signatures Mouse
Set type: genes differentially expressed between conditions of a GEO RNA-seq study

Up-regulated or higher (250):
3830403N18Rik, Abhd2, Adh7, Ahnak, Akr1b8, Anln, Anxa1, Anxa2, Anxa5, Aopep, Apobec3, Arhgap18, Arpc1b, Atad2, B2m, Banf1, Bgn, Birc5, Bst2, Bub1, Cald1, Casp12, Casp6, Cast, Cav1,
Ccl5, Ccnb1, Ccnd1, Cd44, Cd52, Cd63, Cd9, Cdk1, Cdk6, Cdkn2c, Cemip2, Cenpa, Cenpe, Cenpf, Cenph, Cep55, Cks1b, Cks2, Clic1, Clspn, Cnih4, Cnn3, Col18a1, Col3a1, Col4a1,
Coro2a, Coxfa4l3, Cp, Cpne3, Ctsc, Ctsl, Cxcl10, Ddx21, Ddx39a, Ddx60, Dhfr, Dynlt1f, Eef1akmt3, Eef1d, Eif4ebp1, Emp1, Emp3, Eps8, Ezh2, Fam111a, Fau, Fcer1g, Fcgr2b, Fmo1, Fosl1,
Frk, Gbp2, Gbp3, Gbp6, Gbp7, GM10040, Gm37009, Gm4332, Gm6793, GM9864, Gng11, Gpx8, Grn, H2-D1, H2-K1, H2-T10, H2-T22, H2-T27, H2az1, Hells, Hmga2, Hmgb2, Hmmr, Hnrnpf, Hoxa7,
Ifi203, Ifi205, Ifi211, Ifi27l2a, Ifi47, Ifih1, Ifit1, Ifit2, Ifit3, Ifitm2, Ifitm3, Igtp, Iigp1, Impdh2, Inhba, Insl6, Iqgap1, Irgm1, Jag1, Kif20b, Kif23, Kif24, Kpna2, Lamb1, Lgals1,
Lig1, Litaf, Lrrc8d, Lsm5, Lyar, Lyz2, Mad2l1, Magohb, Mcm4, Mcm5, Mcm7, Mki67, Mme, Mndal, Msn, Mtap, Mthfd2, Myl12a, Nmi, Myof, Nasp, Nedd9, Nme2, Noct, Nop58,
Nopchap1, Npc2, Npm1, Nras, Nupr1, Nusap1, Pclaf, Plat, Plin2, Plk4, Plod2, Ppfibp1, Prc1, Prdx4, Prickle3, Prim1, Prkg2, Prrx1, Psmb8, Ptma, Rab3gap1, Rack1, Rad51ap1, Rbm3, Rbm8a,
Rbms1, Rest, Rfc4, Rigi, Rpl12, Rpl22, Rpl27-ps3, Rpl32, Rplp0, Rps12-ps3, Rps12l1, Rps15a, Rps2, Rps20, Rps27l, Rps3a1, Rps8, Rpsa, Rrm1, Rrm2, Rtp4, S100a10, S100a11, S100a4, S100a6,
Samd9l, Sec23b, Sema3a, Septin10, Serpinf1, Serpinh1, Sgce, Sgip1, Sgo1, Sgo2a, Spp1, Sh3kbp1, Sinhcaf, Ska2, Skap2, Slc38a6, Smc2, Smc4, Sos2, Sox4, Ssr3, Taf1d, Tagln2, Tcf12, Tcim,
Tead1, Tes, Thbs1, Thbs2, Timp1, Tiparp, Tm4sf1, Top2a, Tpm4, Tpx2, Tyms, Ube2i, Uhrf1, Upp1, Vcan, Vim, Vrk1, Wasf2, Wdr31, Wls, Wwtr1, Xlr, Ybx3, Zc3hav1, Znhit6

Down-regulated or lower (250):
Dab1, Sez6, Grm5, Satb1, Golga7b, Lix1, Pgap4, Atcay, Olfm1, Pnma8a, Igfbp5, Lmo3, Fam171b, Chl1, Kcnb2, Nell2, Tanc2, Ndn, Ppp3r1, Sgtb, Nlgn3, Camkv, Hdgfl3, Slitrk4, Stxbp1,
Phyhipl, Rbfox1, Syt1, Gm10308, Prkacb, 2510002D24Rik, Arf3, Lrrc4c, Ywhah, Kcnd2, Clvs2, Scamp1, Nptxr, Hpca, Parp6, Dlg3, Gm11578, Mpped1, Ank2, Dcaf12l1, Elavl4, Tmx4, Kcnv1, Cadps2, Ddx25,
Baiap2, Gnao1, GM42742, Bmerb1, Fbxl16, Pclo, Ppm1k, Scn2a, Pja2, Mmd2, Dgkb, Hlf, Rab3a, St6galnac5, Calm3, Cttnbp2, Atp1a3, Prkar1b, Ndrg4, Mapk10, Cdkl5, Cend1, Kif5c, Gria3, Ptn,
Trim32, Lynx1, Aplp1, Dusp3, Pnma2, Sphkap, Enc1, Rph3a, Septin3, Ldb2, Kcnb1, Gria1, Kcnip2, Gdap1, Nrgn, Syne1, Cyfip2, Plcb1, Thy1, Cap2, Mtcl3, Plcxd2, Rapgef4, Scn2b, Ppfia2,
Celf4, Pnma8b, Ppp3ca, Efnb2, Tubb4a, Scn8a, Serpini1, Clasp2, Ncoa1, Tppp, Celf5, Luzp2, Fam81a, Pja1, Cxcl12, Ralyl, 2210016L21Rik, Eid1, Faah, Zcchc18, Cldn10, Cdip1, Celf6, Rtl8a, Pcdh9,
Atp2b2, B3galt2, Ccl27a, Gnal, Ntm, Sirpa, Ncam2, Gabrg2, Epha4, Nrxn1, Sez6l2, Camk2a, A830018L16Rik, Necab1, Trim37, Cntnap2, Mapk8ip2, Gpm6a, Itm2c, Snrpn, Gabrb1, Syt11, Faim2, Mtfp1, Tspan7,
Scamp5, C77370, Rufy3, Cplx2, Dnm1, Cyria, Glul, Kcnj3, Mef2c, Egr1, Oxct1, Osbpl1a, Cck, Cacng2, Kcnh7, Atp2b1, Thra, Dpp10, Zfp365, Elmod1, Ttc3, Daglb, Fam241b, Arhgap32, Ptprd,
Camk2b, Vstm2a, Adcy8, Gucy1a1, Cnksr2, Ccn3, Pea15a, Coq8a, Eno2, Gucy1b1, Prxl2b, S1pr1, Pcsk2, Ppp1r1a, Ctxn1, Cdh12, Sult4a1, Negr1, Adcy2, Gabra2, Cntn1, Slc2a12, Scg3, Lin7a, Jakmip2,
Homer2, Rab6b, Cmtm5, Tmem59l, Camk4, Camk2n1, Micu3, Zbtb18, R3hdm4, Ncald, Chn1, Cadm2, Akap5, Mapt, Itpr1, Pkia, Phf24, Btbd8, Gria2, Prdm8, Gabarapl1, Lamp5, Map1a, Neto1, Ckmt1,
Cfap90, Syngr1, Ttll7, Wasf1, Fbxw7, Cspg5, Fuom, Nsg2, Scn3a, Gp1bb, Sh3bp1, Fabp3, Scg5, Gda, Kctd1, Adcy1, Rtn1, Frrs1l, Ppp1r9a, Gabra4, Cacna2d1, Add2, AI593442, Pcdh10, Septin8

Study: GSE151414
